# CPC013 HT29 6H-BRD-K42687792-10.0

Organism: Homo sapiens
Source: Enrichr library LINCS L1000 Chem Pert
Set type: genes differentially expressed after treatment with a drug or compound
Resource: https://clue.io/

Up-regulated or higher (9):
ASB4 CDK13 COL4A1 FKBP1A HNRNPH2 KCND3 NFKBIA P4HA2 ZNF862

Down-regulated or lower (7):
- ACTG1 (actin gamma 1)
- ANO10 (anoctamin 10)
- ATP2B1 (ATPase plasma membrane Ca2+ transporting 1)
- CASP1 (caspase 1)
- COX7C (cytochrome c oxidase subunit 7C)
- GP2 (glycoprotein 2)
- RTN3 (reticulon 3)
